Set: LJP006 MDAMB231 24H-PHA-793887-0.12
Species: Homo sapiens
Database: Enrichr library LINCS L1000 Chem Pert
Set type: genes differentially expressed after treatment with a drug or compound
Resource: https://clue.io/

Up-regulated or higher (27):
S100A8, MSMO1, SLPI, H2AC6, H2BC12, HOPX, SEL1L3, TMX4, IGKV1-5, CD47, H2BC5, IGKC, PLPP3, H2BC12L, CPM, TSC22D1, TM9SF3, SCD, VAMP8, LDLR, MAFF, PAX8, TST, H1-2, DEGS1,
NEU1, QPCT

Down-regulated or lower (57):
ACTR2, AK4, AURKA, AURKB, BCL2, CCNA2, CDC20, CDK1, CDKN2C, CDKN3, CEACAM6, CENPA, CERS6, CFLAR, CNN3, CPE, CRTAP, DACT1, DCK, DLGAP5, DMAC2L, EFEMP1, ELANE, ENPP2, FABP5,
FAS, FGFR3, FOXM1, GGH, GINS2, GLUL, GMDS, GZMB, HSPA2, HSPD1, IL1R2, IL6ST, KRT5, MCL1, MCM3, MMP12, MPO, PAX6, PLAU, POLE2, PTBP1, RANBP1, RPA3, RPL37A, S100A2,
SERPINF1, SMC4, TCN1, TFDP1, TTK, WDR1, ZBTB18
